KCNK2
Homo sapiens, Harmonizome dataset LINCS L1000 CMAP CRISPR Knockout Consensus Signatures

potassium two pore domain channel subfamily K member 2 (NCBI Entrez Gene Database, 3776)

Link: https://ncbi.nlm.nih.gov/gene/3776
Set type: gene perturbation
Association: gene-gene associations by differential expression of gene A following perturbation of gene B
Measurement: gene expression by L1000 assay

Increased expression (250):
MEF2C, PXDN, TM4SF1, MALL, DNAJA3, TNNC1, CEACAM6, HPGD, AREG, IL13RA2, TNNI2, NXN, MET, BST2, LY6E, ID1, SLPI, PPL, SLC38A1, MYBPC1, ADGRF5, ERG, S100A8, LIMCH1, MN1,
PFKFB3, ECM1, HOPX, HSPA1A, GNAS, IKZF1, CKM, LDOC1, SYNM, CTSZ, TNS3, RYR1, COL4A3, APOD, KLHL41, BMP2, MPRIP, CYP4B1, SLN, PON3, MMP2, SIRT3, PRSS3, CRIP1, VTCN1,
C1QB, TACSTD2, C1QA, PTGIS, KLF5, NFIB, CHI3L1, MYL2, CLIC5, MYL1, ACTA1, KRT7, SCPEP1, HNRNPA0, CCN2, PEG10, LAMC1, SOX4, KRT14, ZFPM2, RAB40B, ANO1, LMO3, TCF4, MYL11,
JCHAIN, TNNC2, NETO2, THBS4, FOLR1, JUP, GIMAP6, MXRA7, PDGFD, TGFB1, ID3, GLS, RFTN1, MYO6, HMOX1, PROM1, KRT8, TPM3, COMP, BRD4, CXCL10, KRT19, CDC42, AGR2, DYNLL1,
MTUS1, PLEKHM1, ADCY9, CHST15, NKX2-1, ANXA3, CSRP3, PKIA, LAPTM4B, EFHD1, CXCL14, TPBG, S100A12, CD9, CD163, AMIGO2, COL2A1, ZBED2, MAP7, RBMS1, TAGLN, TTN, VAMP8, SMAD3, CRYAB,
INHBB, NFATC3, TNNT3, FBXW7, PTP4A3, PLXND1, ADGRL2, DUSP7, FABP4, KAZN, WSB1, MGP, KLK5, ISLR, AUTS2, HSD17B2, SLCO4A1, TRIB3, TPM2, PDGFRL, FOCAD, SMPX, CXCL9, KRT17, CASP10,
PDE10A, CXCL13, ADGRG6, THOC2, HOMER1, SNX7, NPY, GSTM3, GPRC5A, BGN, SPRED2, GOLGA8A, LAMP5, ACTN4, GBP2, COL9A2, XAF1, FOXG1, UBE2E3, MX1, AMOTL2, TENT5A, BCAP31, RHBDF1, GIMAP4,
MYOZ2, TSPAN13, TLCD3A, ACTC1, TYMS, PLS3, TNNI1, DPYSL3, NAV2, DOCK9, RNASE1, CA3, MFAP4, GSTA4, GPX3, AKAP13, EPS8L2, ITGBL1, CX3CL1, ZNF185, MYO5C, CASQ2, MB, SLCO1B3, PDLIM5,
CCNA2, TMPRSS4, RBPMS, IDS, AURKB, DUSP4, LAPTM5, MAGEA3, NPC1, PAM, EPHA2, GPD1L, INAVA, TFAP2C, ISG15, RHOBTB3, LRRFIP1, NCALD, SHB, PDGFRA, SLIT2, TFPI2, PTH2R, PFN2, PLCB4,
FMOD, RCAN2, DNAJA1, ALOX5AP, HEXB, ATP9A, SEC14L1, SCGB1D2, CDA, GAREM1, SCNN1A, PLCXD1, PPP1R13B, ELN, PPP1R3C, TFAP2A, PCGF3, SFRP1, HSPB3, ARPP21, SIK1, EPB41L4B, PMM2, CRCT1, AK1

Decreased expression (250):
TUBB2A, MSMB, RPS4Y1, SORD, SERPINA3, KIF2C, SLC1A3, BEX1, LTF, NEFH, AGT, GATM, ROBO1, NUSAP1, GRB7, COG2, SNHG32, ZNF589, TBC1D31, SLC4A4, CYP1B1, TMT1A, DNAJC6, TLR4, PAK1,
SLC5A6, SNAP25, ZIC1, VSNL1, ABHD4, MME, CLDN10, TMEM158, PGAP3, RAMP1, HP, SERPINF1, DAXX, GYPC, LPXN, SLC25A1, CES1, SNCA, PITPNC1, CD1E, AMACR, CEP15, SLC22A4, NTS, DDX11,
TXNIP, RNH1, OAT, CHN2, RGS10, TRIB2, VEGFA, CNTN1, MEN1, PTPRZ1, PIPOX, PIR, ASRGL1, E2F2, TSPAN1, DNAJB9, TXNL4B, PRR7, ST6GAL1, CAPN9, REG3A, BPGM, SALL1, PLEKHF2, PDZK1IP1,
CTNNB1, CD3E, MARCKS, SPOCK1, ITGA4, CRYL1, HBD, LYN, WWOX, BIN2, CSTA, BPHL, KLRK1, PGC, MAP2K5, SLC4A1, MINDY1, GPM6B, RARRES2, ARHGAP15, RARRES1, TMEM231, TFDP2, ATOX1, DYNLT3,
CD8A, EDEM1, DMXL1, DCK, CREB3L1, DEGS1, SHTN1, OSBPL8, FECH, CD3D, PRPS1, LCN2, HNMT, COG7, CD1C, LITAF, RUBCNL, MAL, ERBIN, CHI3L2, SMPDL3A, LEF1, LGALS2, SLC44A4, AKAP7,
TMED7, CRELD2, PIK3IP1, PDZD8, NVL, NANS, RB1, PLOD2, SELENOP, H2AC25, SLC16A1, FAXDC2, GFPT2, CPVL, ASMTL, OCRL, WNT5A, SLC38A6, RCBTB2, CLNS1A, CST4, CCDC170, PAQR3, PLPP3, SERPINB6,
CA14, S100B, SERPINA5, SOD2, ATP8B4, KCND3, MIPEP, ZFYVE16, CST3, PELI2, PIP4K2A, LETMD1, LACTB2, CLMN, IL17RB, REG1A, PAEP, TNFAIP3, PLGRKT, GNAQ, ZNF652, SERINC5, TGFA, TRAF5, RNF167,
ADAM28, SYBU, ZBTB18, TCF7, POT1, HERPUD1, F12, RPS5, RHBG, SERPINA1, TM9SF3, COL21A1, PPM1H, RAB32, NHS, LY86, TRIM13, TCTA, IQGAP2, TNC, CIAO3, LARS1, HSPA2, CD1B, MAD1L1,
SLC25A38, ITM2C, RNASE6, NQO2, TTC38, WASHC4, PYGB, CHPF, ZCCHC24, GPR183, TMEM176B, HSDL2, CALML4, MAOA, GRWD1, HS3ST3A1, EVL, MEPCE, CHD1, ZW10, SLC26A2, CLEC4A, SNAI2, QPCT, F3,
PRKAG1, CST1, BBS4, EIF3L, SLC25A13, LPAR6, CORO2B, GCK, ASPSCR1, CDCA4, PDZK1, POSTN, ADPRM, CEMIP, ALAS2, PLCL2, NME4, DDX39A, DNMT3B, PAH, GPR137B, CIB1, SDHAF3, NOP53, ASB13
